Gene set: BRD-A26002865_V4877_HT29_6.0_h_10.0_um
Species: Homo sapiens
Database: Harmonizome dataset LINCS L1000 CMAP Signatures of Differentially Expressed Genes for Small Molecules
Set type: small molecule perturbation
Association: gene-small molecule associations by differential expression of gene following small molecule perturbation
Measurement: gene expression by L1000 assay

Increased expression (178):
1060P11.3, ABAT, ADM, ADPRM, ANXA3, ARFIP2, ARID4A, ARID4B, ARIH1, ATF3, BANK1, BCAS2, BCL3, BRD2, BTG3, CADM1, CCN1, CCN2, CCNL1, CDK17, CDKN1A, CDKN2AIP, CEBPD, CHD1, CHIC2,
CLK4, COL11A1, COL14A1, COL5A2, COL9A3, COQ10B, CSGALNACT1, CSRP2, CXCL2, CXCL8, CYP1A1, DDIT3, DENND5A, DHRS2, DLC1, DMTF1, DNMBP, DUSP1, DUSP6, DYRK1A, ECD, EGR1, EGR3, ELF1, EREG,
ETNK1, EZR, F2RL1, FABP4, FAM53C, FHL2, FKBP14, FLRT3, FOSB, FOSL1, FOXO3, GADD45A, GADD45B, GPRC5A, GSTM3, GTF2B, H1-0, H1-2, H2AC6, H2AC8, H2BC12, H2BC12L, H2BC4, H2BC5, H2BC8,
H3C10, H4C8, IER2, IER3, IFI6, IFRD1, IL6ST, ING3, ISG20, JMJD1C, JMJD6, JUN, JUNB, JUND, KDM5A, KLF2, KLF6, KLF9, KLHL24, MAFF, MAP1LC3B, MAPK1IP1L, MCL1, MED17, MIR22HG,
NAA16, NEAT1, NFAT5, NFKBIA, NR4A1, NR4A2, NR4A3, NRIP1, NTRK2, NUP58, NUP98, NXF1, ODC1, OSER1, PER1, PHLDA1, PPFIBP2, PPP1R15A, PPP2CA, PRDM2, PSME4, PSPC1, PTBP2, PTGS2, QKI,
RABGGTB, RAE1, RAP1GAP, RBM39, RELB, RGS2, RHOB, RIOK3, RLF, RNF111, RNMT, RRP8, RSRC2, SAT1, SCAF8, SFRP4, SLC12A2, SLC16A4, SMAD3, SMURF2, SNAPC1, SON, SPAG9, SREK1, SRSF11,
SRSF7, STK17A, STK17B, SYNJ1, TAF1D, TERF2IP, THBS1, THUMPD2, TIMP3, TIPARP, TMF1, TNFAIP3, TOGARAM1, TRA2A, TSC22D2, TSC22D3, TUFT1, TXNIP, UBE2B, USP3, VAPA, WASHC4, WEE1, WSB1, YTHDC1,
ZFP36, ZNF410, ZNF451

Decreased expression (102):
TXN, HMGB3, AHNAK2, KAZN, DPYSL2, LAMP1, UNG, PCK1, ACTC1, TRIM29, IDO1, PRUNE2, B4GALT5, NUP62, DES, MYC, NIBAN1, EPHX1, TNS1, PERP, SEL1L3, TMEM97, SLC25A6, IMPA2, ENO1,
FHOD3, PODXL, GRN, AK4, GGH, PEBP1, SCGB2A1, ATF5, GNA11, FABP5, CRABP2, KANK2, EYA2, IRAK1, GCLM, CP, SFN, CANT1, DSP, LBR, VOPP1, MREG, YBX3, FBLN1, LASP1,
MYH11, CXCL14, ST6GAL1, RPA1, PARP1, GPC4, FGFR3, ESR1, ATP1B3, PDXK, DHCR24, S100A9, JCHAIN, MAP1B, MLEC, ICMT, CA12, GAS6, PCNA, GPNMB, NES, OPN3, IGL, TKT, CLIC4,
NEFH, UGP2, AQP3, STEAP3, HPGD, IDH1, CRIM1, HNRNPAB, CCNA2, TUBB, DEFB1, PDZK1IP1, UCHL1, TMEM109, SEMA3F, CRYBG1, CETN2, SLC7A5, AGPAT5, SCNN1A, FOLR1, C6orf62, PEG10, FHL1, BCAP31,
PSAT1, EPB41L3
